BRD-A06909528_MLS-0315871.0001_HEPG2_6.0_h_10.0_um
Homo sapiens, Harmonizome dataset LINCS L1000 CMAP Signatures of Differentially Expressed Genes for Small Molecules

Set type: small molecule perturbation
Association: gene-small molecule associations by differential expression of gene following small molecule perturbation
Measurement: gene expression by L1000 assay

Increased expression (47):
- COL6A3 (collagen type VI alpha 3 chain)
- C6orf62 (chromosome 6 open reading frame 62)
- WWP1 (WW domain containing E3 ubiquitin protein ligase 1)
- SFN (stratifin)
- CD9 (CD9 molecule)
- MMP12 (matrix metallopeptidase 12)
- IGFBP4 (insulin like growth factor binding protein 4)
- CYP1B1 (cytochrome P450 family 1 subfamily B member 1)
- HP (haptoglobin)
- LPL (lipoprotein lipase)
- SPRR3 (small proline rich protein 3)
- KRT15 (keratin 15)
- ADH1B (alcohol dehydrogenase 1B (class I), beta polypeptide)
- GATA3 (GATA binding protein 3)
- PIR (pirin)
- PDK4 (pyruvate dehydrogenase kinase 4)
- TRD (T cell receptor delta locus)
- ADIRF (adipogenesis regulatory factor)
- CRIM1 (cysteine rich transmembrane BMP regulator 1)
- SPRR1A (small proline rich protein 1A)
- SYT1 (synaptotagmin 1)
- IL7R (interleukin 7 receptor)
- NAT1 (N-acetyltransferase 1)
- ASXL2 (ASXL transcriptional regulator 2)
- ADRB2 (adrenoceptor beta 2)
- TCF7 (transcription factor 7)
- IL1R2 (interleukin 1 receptor type 2)
- IDE (insulin degrading enzyme)
- SEC22B (SEC22 homolog B, vesicle trafficking protein)
- SERINC5 (serine incorporator 5)
- TCN1 (transcobalamin 1)
- SSBP2 (single stranded DNA binding protein 2)
- JADE2 (jade family PHD finger 2)
- TFF3 (trefoil factor 3)
- PTGES (prostaglandin E synthase)
- 1060P11.3
- TRIB2 (tribbles pseudokinase 2)
- MS4A1 (membrane spanning 4-domains A1)
- HOXC6 (homeobox C6)
- WNT5A (Wnt family member 5A)
- PGC (progastricsin)
- TCIM (transcriptional and immune response regulator)
- MME (membrane metalloendopeptidase)
- LEF1 (lymphoid enhancer binding factor 1)
- TIAM1 (TIAM Rac1 associated GEF 1)
- SFRP1 (secreted frizzled related protein 1)
- RAB31 (RAB31, member RAS oncogene family)

Decreased expression (51):
CAST, NXN, PEG10, ATP5F1D, AKR7A2, GNAS, TYMS, CCNI, INAVA, ATP5MC3, LONP1, CDC42BPA, NDUFA13, LGALS1, RND3, PAM, CNIH1, AHCY, PRUNE2, CP, ATP5PO, ZFP36L1, ASS1, PGAM1, FXYD6,
PTTG1, MAP7, TKT, FGG, EIF5A, ARG2, CAP1, CAPZB, POLR2I, ERGIC3, TSPAN4, SPARC, LAMB1, SUPV3L1, TRIB3, HIGD2A, ASPH, GPI, STUB1, A2M, HSP90B1, TBCB, CPE, NFIB, PPA1,
NPTX2
